Organism: Homo sapiens
Source: Enrichr library LINCS L1000 Chem Pert
Set type: genes differentially expressed after treatment with a drug or compound
Resource: https://clue.io/

Up-regulated or higher (189):
PPARD, MAF, ORMDL2, IFIT1, JARID2, L1CAM, LRPAP1, H2BC12L, TIAM1, TPST2, SPTLC2, CGA, SND1, NFIL3, COL1A1, SKP1, SLC25A4, LAPTM4B, LUM, CASP9, GSDMB, RCAN1, KIF5C, TXNIP, OAT,
GM2A, INSIG1, FOXO4, CYP51A1, CAB39, IDI1, RUNX3, LSS, MSMO1, CYB5R1, TM7SF2, RRAGC, DNAJB1, PDPK1, TUBB4A, PAPSS1, PRSS3, MPC1, TECR, PRSS2, PTTG1IP, ADARB1, NPC1, RUBCN, GRAMD2B,
CPD, RBKS, HK1, COL3A1, CDKN2A, EFNB2, ZFP36, LGMN, HSPA2, AMFR, GPR137B, H2BC6, NDRG1, SMPD1, GCDH, SNAP29, TRAFD1, MAN1A1, H2BC7, CYTH1, SKIC2, DHCR7, HDAC5, H2BC5, USP20,
CYFIP2, CAP1, PLCG2, PLEKHB1, POR, TENT5A, PELI1, DUSP14, DNAJB2, NEAT1, NHERF1, HECA, TUFT1, QSOX1, SPINK2, CFD, SNN, KIF1B, FBXO2, DHCR24, EGR1, GOLGB1, WDR19, FAM117A, ACOT7,
SEC24A, TKTL1, C21orf91, CPVL, PTPN1, CD36, CITED2, BST2, GNAI2, PRKAR2B, DCXR, RMC1, FDFT1, SMYD3, FUCA1, PTGDS, DCN, LRCH4, INSR, NOSIP, CLIC4, CDKN1A, TIMP2, CREB3L2, IFI6,
ATG2A, STXBP1, SLC25A44, STAR, CCNG2, SCD, MLF1, SPINK4, KLHL24, BUD31, CRISPLD2, AAMDC, CYLD, CTNNAL1, H4C8, H2BC4, H1-2, FADS3, ENPP4, DNAJC6, H2BC12, BNIP3L, PRKCZ, ADAMTS1, CDKN1C,
CHGB, ADCY9, ROGDI, KIF2C, WIPI1, GABARAPL2, GMDS, RAB11FIP1, PLA2G15, NEU1, EZR, KRT17, LPIN1, TUBB2B, SCPEP1, H3C10, H2BC21, ISG15, TAGLN, ATF3, TUBB2A, PCMT1, PBXIP1, NDNF, PRDX2,
CORO1A, WDTC1, SORT1, STAT3, ALDOC, H2AC11, RPS6KA2, ALDOB, GDPD5, TSPYL2, MACO1, H2AC6, SERPINI1, TIMP3

Down-regulated or lower (203):
MLPH, EDN1, CRYZ, CELF2, CFLAR, USP7, POLE2, CAV1, PDE4D, MUC5B, PRSS23, AURKA, DHRS3, SLC27A2, TP53I3, IGFBP4, TNFAIP2, MCM5, COL4A5, HMGB2, DLG5, YBX3, IFI16, GREB1, RFC3,
LOXL2, NSMAF, UBE2E1, P4HTM, ADM, TGIF1, NPAS2, HDGFL3, CSGALNACT1, AGR2, ZEB1, EMP3, VCAN, SLC25A6, PRKACB, SUCLG2, ANXA1, COL4A6, LRRC41, UCHL1, SLC7A11, ZNF532, RGCC, GSAP, IGF2BP3,
NBN, SHCBP1, HMGB1, LAMB1, SRSF7, HNRNPA3, PAICS, TPBG, FNDC3B, WEE1, TP53, GALNT7, CAMK2N1, GPX2, MYC, FANCL, LHX2, SLCO1B3, RIOX2, XBP1, MTA1, SAMD4A, NETO2, S100A6, TNPO1,
PDE4B, CCNA2, SFRP1, HBB, CEACAM6, TM4SF1, TSKU, LAMC1, ALDH5A1, ABL1, ECPAS, ADI1, RRS1, GSTO1, ETS2, COL18A1, HJURP, TLCD3A, MCM3, COL4A2, WWTR1, SPR, GBE1, CXCL8, EFHD2,
VAV3, SLC35F2, SMAD3, GCLM, XIST, PLOD2, JADE2, STEAP1, DCTD, LTF, ITGB5, RAD23B, NIT2, ZWINT, DUSP4, SPAG7, PON2, MRPL15, ALDH3A1, PSD3, KEAP1, MYOF, PLAGL1, HDDC2, UBE2C,
RBPMS, NRIP1, PFAS, WIPF1, KYNU, TMPO, TPM1, PHKA1, ZBTB38, FKBP11, TCERG1, FOSL1, S100A10, PDHX, RRM2, ALDH1A1, SLC47A1, NME4, PSMA3, SLC25A15, SPP1, NQO1, CAPN2, CHN1, CA12,
CCND1, MANSC1, IFRD2, UPK1B, TGFBI, ASPN, SPRY2, GEMIN4, TUBB6, HMGA2, AKR1C1, AK4, RAI14, SENP6, SORD, CD99, YWHAE, ESR1, DRAM1, NIBAN1, DKK1, EPCAM, GRB10, CDK1, ANP32B,
PLBD1, RCN1, DLGAP5, PCLAF, TNS3, CCDC86, CCL2, CYP24A1, MAFF, ABCC4, COL5A2, CD44, PBK, CXCL5, MRPS30, MDK, TYMS, VWF, MLLT11, HOPX, MECOM, CBR3, TRD, RGS5, PIR,
IRAK1, MTHFD1, MDFIC

Gene list: LJP008 A549 24H-belinostat-10
